# Tlr5 KO mouse GSE5113 sample 923

Organism: Mus musculus
Source: Enrichr library Gene Perturbations from GEO
Set type: genes differentially expressed after knockdown, knockout, mutation or overexpression of the named gene
Resource: http://www.ncbi.nlm.nih.gov/geo/

Up-regulated or higher (220):
GM2485, Vim, Pan3, Morf4l1-ps1, Gnai2, H2-Q6, Tmem131, Clec7a, Cmip, Nherf1, Hmgn1, Cytip, Pik3cg, Stk24, Rpl15, S100a6, LOC381765, Eef1a1, Dmxl2, Hmgn2-ps1, A130001G05Rik, Pim1, H2bc4, Map3k1, Gm19579,
Pgk1, Pabpc1, Tmed9, Iqgap1, Atp6ap2, Morf4l2, Rps27a, Tpt1, Ythdc1, Cstb, Map3k12, S100a11, Lilrb4a, LOC100503186, Fmnl2, Ubr4, GM20253, Slc25a20, Cd24a, Clic4, Pkig, Tmsb4x, Neat1, Adcy7, P2ry14,
3930401B19Rik, Rpl17-ps9, Wasf2, Adam8, Gvin1, Tmem198b, Apobr, Ywhaz, Slc30a9, Mknk2, Igkv8-30, Frrs1, Eno1b, Gm16409, Zfp263, Actg1, Ankrd13a, Rpl10, Sh3bgrl3, Tomm22, Thy1, Mtmr6, Rps20, 1200015M12Rik, Gm7536,
Retreg1, Pacsin2, Emc4, Sptan1, Csf2rb2, H2-Eb1, H2-Aa, Actb, Cd3e, Hmgb1l, Ptger4, Itgae, Pdcd4, Cnn2, Ptges3, B4galt1, Cat, Pcif1, Tprg1l, Dgka, Sfxn3, Efhd2, Ccl22, Gm13430, Malt1,
Ywhae, Litaf, Cd74, Appl2, Rpl13a, Arf6, Eif5a, Abcb1a, Gm8203, Hspa1b, Rps24, Rpl13, Prrc2b, A130040M12Rik, Hnrnpa2b1, Smpdl3a, Msn, Pilrb1, Plekhg2, Zfp36l1, Slc39a1, Shisa5, Syngr2, Cfl1, Pik3r5,
Gm2897, Mark2, LOC100048552, D2Ertd612e, Malat1, Pram1, Rps6-ps4, Jtb, Brd9, Gm10268, Prr13, Rpl27a, Jak2, Cox17, Prdx1, Havcr2, Ifi30, Rsrp1, Rpl38, Hnrnpk, Gm11847, Creg1, Atp6v1d, Gm13363, Igh-VJ558,
Rab7, Igkv6-23, Slc2a1, Fyb1, Eef1b2, Ftl1, Jchain, Cd53, 2700079J08Rik, Srgn, GM3601, Cdkn1a, H2-Ab1, Il7r, Gm4076, Ewsr1, Akr1a1, Tmed2, Ivns1abp, Errfi1, Selenop, Gm16374, Rps11, Ric1, Stk4,
Dusp1, Paxbp1, Ifitm1, Chaserr, Themis2, Tpm3, Pkm, Zfp384, Rap1b, Gltp, Btg1, Plin2, Hnrnpu, Gm3150, G530011O06Rik, Gramd2b, Ubc, Dennd11, LOC100504949, Rpl39-ps1, Capza1, Sun2, Ppia, Gdi2, Lgals3,
Kcnk6, Atp11b, Myh9, Ftl2-ps, Mcl1, Oasl2, H1f2, Cd83, H2-DMb2, B2m, Rpl37rt, Rpl4, Defa5, Ldha, Emilin2, Apol7c, Nlrc5, Fkbp3, Gpr137b, Gm2a

Down-regulated or lower (380):
1110038F14Rik, 1200016E24RIK, 2210419D22Rik, 2410006H16Rik, Abracl, Acod1, Acp5, Adora2a, Adrm1, Alcam, Aldh1a2, Anxa3, Apobec3, Arhgdib, Arln, Arpc1b, Arpc3, Arpc4, Arrdc3, Asah1, Atf1, Atp5f1a, Atp5f1d, Atp5f1e, Atp5mc2,
Atp5mc3, Atp5me, Atp5mf, Atp5mj, Atp5mk, Atp5pf, Atp6v1f, AW112010, B230337E12Rik, Basp1, Bax, BC004004, Bhlhe40, Birc3, Btf3, Bud31, C030046G05, C9orf72, Ca13, Calm2, Cpb1, Casp4, Ccl17, Ccl3, Ccl4,
Ccl5, Ccnl1, Ccr7, Cct2, Cd1d1, Cd200, Cd274, Cd3d, Cd40, Cd52, Cd69, Cd81, Cd9, Cel, Cela1, Cela2a, Cela3b, Chchd1, Cited2, Clec4d, Clk1, Clps, Cmtm6, Cnbp, Cnih1,
Cnppd1, Cops9, Cox4i1, Cox5b, Cox6b1, Cpa1, Cpa2, Crip1, Csnk2b, Cst3, Ctla4, Ctrb1, Ctrc, Ctrl, Cwc15, Cxcl1, Ddit4, Ddx21, Defa24, Dennd5a, Denr, Dtx3l, Dusp5, E430024C06RIK, Ebi3,
Eif3h, Elob, Elovl5, Erh, Fabp5, Fam107b, Fam168b, Fau, Fbxl14, Fbxw11, Fnip2, Furin, Fxyd5, Gadd45b, Gbp2, Gm10221, Gm10269, Gm10335, Gm10401, Gm10709, Gm12191, Gm12508, Gm5526, Gm6788, Gm8225,
Gmfg, Gsto1, Gsr, Gzma, H2-L, H2-Q7, H3f3b, Hars1, Hax1, Hbb-b1, Helz2, Hmgcs1, Hnrnpa0, Hnrnpa3, Hsbp1, Hspa5, Hspe1, Idi1, Idnk, Ido1, Ifi209, Ifi27l2a, Ifit1, Ifitm3, Ifrd1,
Igf2bp2, Igkv12-46, Igkv6-15, Iglc2, Il1b, Il22, Il2ra, Il4i1b, Il6, Irf4, Iscu, Isg15, Isg20, Jdp2, Kansl2, Kbtbd2, Kctd9, Kdelr2, Kdm6b, Klhl9, Klk1b9, Krtcap2, Lad1, Lamp1, Larp4b,
Lgals1, LOC100045866, LOC100503055, LOC100503721, LOC433053, Lst1, Ly6a, Ly75, Lyn, Lyrm4, Man1a, Map2k1, Max, Micu2, Mirlet7d, Mrpl24, Mrpl52, Mrps18c, Myl12b, Myl6, Mylk, Naca, Nap1l1, Nap1l4, Ncoa7,
Ndufa1, Ndufa13, Ndufa2, Ndufa3, Ndufa5, Ndufs3, Nedd8, Nfil3, Nfkbiz, Nopchap1, Nploc4, Nup88, Oas1a, Oaz1-ps, Osbpl8, Ost4, Ostm1, Parp9, Pcbp1, Pcna, Pet100, Pfdn5, Pla1a, Pla2g7, Plaat3,
Pnliprp1, Pnliprp2, Pnp, Pomp, Ppib, Prelid3b, Prex1, Procr, Prss2, Psenen, Psma2, Psma7, Psmb10, Psmb3, Psmb5, Psmb6, Psmb9, Psmd12, Psmd14, Psme1, Psme2, Ptgs2, Ptma, Pttg1, Rab21,
Rab32, Rack1, Ramp3, Rap2b, Rapgef2, Rassf3, Rdx, Reg1, Reg2, Rfk, Rgs1, Rilpl2, Rnase1, Rnf111, Rnf213, Rpl10a, Rpl11, Rpl12, Rpl14, Rpl14-ps1, Rpl17-ps10, Rpl18, Rpl18a, Rpl19, Rpl23a,
Rpl24, Rpl26, Rpl27, Rpl28, Rpl32, Rpl35, Rpl35a, Rpl36, Rpl36al, Rpl36a, Rpl37a, Rpl7a, Rpl8, Rplp0, Rplp1, Rplp2, Rps10, Rps12, Rps14, Rps15, Rps17, Rps18, Rps18-ps6, Rps19, Rps2, Rps21,
Rps23, Rps27l, Rps5, Rps7, Rps8, Rras2, Rsad2, Rsl24d1, Samd9l, Sar1b, Sat1, Scamp3, Sdc4, Sdcbp, Sec61b, Sec61g, Selenow, Sem1, Sema4d, Senp3, Sephs2, Serp1, Serpinb9b, Sgk1, Shkbp1,
Slc71a2, Slfn2, Slfn8, Slirp, Slpi, Smap2, Smarcd2, Smim3, Snrnp27, Snrpd2, Snrpe, Snrpg, Snx18, Srp54a, Srp9, Srsf5, Ss18l2, Stat1, Stx7, Sumo1, Sumo2, Supt4b, Swap70, Sycn, Taldo1,
Tapbp, Tasor, Tes, Tex30, Tfe3, Tgtp1, Tma7, Tmem154, Tmsb10, Tor1aip1, Traf1, Trim30a, Tspan13, Tubb5, Txnip, Ube2n, Ubl7, Upf1, Uqcrfs1, Uqcrh, Usp18, Vasp, Vbp1, Vcp, Ythdf2,
Zbp1, Zbtb18, Zc3h12d, Zg16

Study: GSE5113
